Organism: Homo sapiens
Source: Harmonizome dataset NIBR DRUG-seq U2OS MoA Box Gene Expression Profiles
Set type: drug perturbation
Association: gene-drug perturbation associations by differential expression of gene following drug perturbation
Measurement: gene expression by RNA-seq

Increased expression (11):
MYL2, SNRPD2, MYL12B, RPL32, DAD1, PPDPF, CISD1, RPS16, MRPL52, DDTL, IFI27L2

Decreased expression (20):
- NUDCD2 (NudC domain containing 2)
- DHRS2 (dehydrogenase/reductase 2)
- SEPHS2 (selenophosphate synthetase 2)
- PRAG1 (PEAK1 related, kinase-activating pseudokinase 1)
- COPA (coat protein complex I subunit alpha)
- TPI1 (triosephosphate isomerase 1)
- SUMF1 (sulfatase modifying factor 1)
- FLOT2 (flotillin 2)
- SRSF9 (serine and arginine rich splicing factor 9)
- RFWD3 (ring finger and WD repeat domain 3)
- BNIP3L (BCL2 interacting protein 3 like)
- STMN1 (stathmin 1)
- PPP1CA (protein phosphatase 1 catalytic subunit alpha)
- UBFD1 (ubiquitin family domain containing 1)
- STAU2 (staufen double-stranded RNA binding protein 2)
- CHST3 (carbohydrate sulfotransferase 3)
- EIF4A2 (eukaryotic translation initiation factor 4A2)
- CSTF2 (cleavage stimulation factor subunit 2)
- ID1 (inhibitor of DNA binding 1)
- MXD4 (MAX dimerization protein 4)

Set: AD-30-SU93_1uM
Dose=1uM, Isoloxapine, Dopamine D2 Receptor Ligands;Dopamine D1 Receptor Ligands;Dopamine D3 Receptor Ligands;Dopamine D4 Receptor Ligands;5-HT2A Receptor Ligands targeting DRD1, DRD2, DRD3, DRD4, HTR2A (Novartis, 10381810)
Link: https://pubchem.ncbi.nlm.nih.gov/compound/10381810
